Gene list: 24hr galactosamine (part 1 of 2)
Species: Rattus norvegicus
Database: Enrichr library TG GATES 2020
Set type: genes differentially expressed in rat or human cells and tissues after a compound
Resource: https://toxico.nibiohn.go.jp/english/

Genes (4970):
Tgs1, Vps16, Plekhf1, Tinagl1, Accs, Tmem141, Fcrla, Zfp395, C1qtnf1, Ndufs8, Rab20, Atxn3, Ell2, Epha2, Hunk, Lama3, Mcm4, Alkbh2, Stx5, Otub2, Rps2-ps10, ZFP740, Ndst1, Ppard, Jchain,
Stk17b, Plekhm2, Klkb1, Dpm1, Txlng, Tnc, Zc3h4, Cnih4, Zpbp2, Lrsam1, Mcam, Crb3, Arglu1, Med7, Cped1, Gadd45a, Kdm1a, Kdm2a, Aimp1, Cnot9, Lig4, Spic, Lss, Tat, Ppp1r15a,
Sult1b1, Eif2b5, Dlgap1, Dennd2c, Alkbh1, Cmss1, Nfkbid, Kras, Thrb, Wsb1, Vwa8, Slc25a11, Prkaa1, Adamts4, Gadd45gip1, Adk, Il10rb, Mrpl35, St13, Cd63, Ttc13, Ttc33, Zfp771, Gucy2c, Pals2,
E2f1, Sardh, Timmdc1, Adgra3, Mesd, Ccdc12, Taf1c, Fchsd2, Psmc3, Mettl5, Ndufa11, Rpia, Klf7, Ripk3, Trappc5, Traf2, Arhgdia, Mcl1, Gpx4-ps2, Snd1, Ltbp1, Fabp4, Rps6ka5, Mafk, Orc6,
Kif23, Cxcl10, Hk2, Pa2g4, Arsk, Naaa, Atf7ip, Slc39a14, Slc18b1, Nup85, Zbtb10, Brd10, Cdca7, Rassf1, Cul5, Map4k1, Pcyt2, Capzb, Serpine1, Mical1, Virma, Apoc4, Ccl17, Apmap, GM7935,
C5h1orf50, Wtap, Atp9b, G0s2, Gtse1, Arpc1b, Leng8, Senp7, Tpgs1, Atp6v1b2, Patl1, Nap1l4, Dhx32, Ccdc86, Coasy, Hps3, Commd7, Dsg2, Syap1, Itgav, Gucd1, Rgl1, C1h10orf88, Frmpd4, Nifk,
Babam2, Nat8f4, Pla2g2d, Cd99, Nrros, Rnf151, Cyp2f4, Stt3b, Rpl26l1, LOC102548199, Stap1, Sptbn1, Ahcyl1, Gtf3c1, Pdgfa, Rexo1, Ptpn4, Aldh18a1, Atp6v0a1, Tubb3, Cxcl11, LOC684841, Sec14l2, Spata13, Hnrnpd,
Rbm18, C3h9orf78, Rrp1b, Ndufv2, Selenbp1, Vsig10, Ociad1, Acp6, Eif2ak1, Xab2, Akap7, Pfn2, Ehd4, Tubb5, Nelfcd, Ap1s2, Ccl4, Cd200, Angpt2, Smad7, Sf3b5, Adtrp, Alcam, Slc39a10, Ttc32,
Cd99l2, Tecpr2, Fads1, Polr2j, Prepl, Svil, Pomk, Pi4k2a, Ttc19, Dis3l2, Cd164, Fmo5, Spc24, Plxna1, Retreg1, Naa30, Akt2, Acsl3, Col6a2, Edem1, Sys1, Fubp1, Ube4a, Ugcg, Dram1,
Gphn, Nup37, Snrpa, Pnisr, Utp14a, Slc66a2, Mbtps2, Sec22b, Ywhaz, Mvd, Nlrx1, Rcor3, Sec62, Adgrl4, Srp54a, Nmrk1, Tspan5, Morc3, C4bpa, Syngr2, Sf3b1, Ier2, Angptl2, Ccno, Ppp1r10,
Slc37a4, Pycr3, Prss23, Cmtm3, Foxo1, Sptlc2, Blzf1, C2cd2, Sorbs2, Epc2, Trappc6b, Prpf39, Kat7, Tmem214, Mfsd2a, Ralgapb, Ephb6, Csf2rb, Zfyve21, Adgre5, Klc1, Ehmt2, Vasn, Cks2, Limd2,
Elmo3, Lrrfip1, Rab7b, Poc1b, Atpaf1, Hykk, Fundc1, Sowahc, Dkk3, Gtf3c4, Plxnb1, Rapgef4, Tpr, Agxt, Ptprd, Arap1, Cdyl2, Zng1a, Cyp7a1, C8h11orf65, Cd300c2, Onecut2, Tollip, Fggy, Zfand2a,
Smim29, Ahnak, Gmip, RNASET2A, Il3ra, Ppp2r3c, Zfp717, Tiparp, Sra1, Zfp142, Ezr, Clasrp, Id4, Lactb2, Ube2n, Bmp2k, Mtmr4, C8a, Gbe1, Dixdc1, Bst2, Hs6st1, Vegfc, Irf7, Sult1c3,
Klhdc1, Mpg, Mmd2, Ergic1, Ppp1r21, Eri2, Socs3, Aldh3b1, Top1mt, Eml1, Ilf2, Tm6sf1, Aplnr, Lepr, Sestd1, Cyp4f6, Nob1, Ppp2r1b, Prkx, Rpusd3, Flvcr2, Nudt13, Eif3g, Hdhd3, Zdhhc23,
Hdlbp, Rab27a, Tpm4, Sugct, Zdhhc9, Dcph1, Trim45, Pepd, Plk4, Cma1, Ift46, Gipc3, Mmp19, RGD1311300, Slco3a1, Tnpo1, LOC100909539, Sh3d19, Mtus1, Mybl2, Mtmr11, Fam114a1, Aamdc, Ccnt2, Dnajc4,
Cd48, Prrc2b, Tubb6, Iqcc, Nme7, Sdhaf3, Clstn1, Cyp4a3, Bloc1s2, Elmod3, Emilin1, Sbno1, Sh3yl1, Tspan12, C5ar1, Srgn, Eps8, Igf2bp1, Dcxr, Tmbim4, Ormdl3, Nfam1, Smim3, Rhbdf2, Anks4b,
Arpp19, Gnl2, C19h19orf53, Vps13b, Uhrf1, Adcy4, Impact, Basp1, Rcl1, Tkfc, Iqgap2, Tnfrsf21, Wwc1, St6galnac6, Pdxkl1, Cyp2a2, Rpf2, Ugt2b34, Nat8, Pex11g, Cxcl2, Celf2, Fbxo9, Snx6, Rab21,
Mettl22, Capza1, Mob3a, Txn1, Ctbp2, Rsl24d1, Tspyl4, Slc25a13, Vav2, Utp23, Copz2, Fmo3, Zfp444, Phf20l1, Dmac2l, Aprt, Praf2, Cdadc1, C13h2orf76, Slc25a32, Podxl, Steap2, Def8, Awat1, Dnaja1,
Phf23, Rac1, Tmem106a, Edn1, Gngt2, Eif4a3, Nr1d2, Grtp1, Mdh1, Myl9, Sirt2, Wdr70, H6pd, Chd9, Diaph1, Prkcb, Cerk, Txnl4b, Wee1, Fan1, Pex7, Katna1, Nasp, Tp53i13, Ppil1,
Tmem82, Zfp292, Ecscr, Foxf1, Epb41, Tasor2, Rxylt1, Midn, Myo1c, Pitpnm1, Tmem106b, Pdcd10, Erc1, Cenpv, Nfib, Mrpl39, Mvp, Brk1, C2h1orf162, Coq10a, Dab1, Egr2, Polr1f, Herc6, Arhgef19,
Tfdp2, Vpreb3, Renbp, Smco4, Optn, Phf20, Mmp16, Cog2, Trhde, Pus3, Cops7a, Batf2, S100a11, Arl11, Gga3, Csf1r, Rnmt, Apip, Prmt9, Ucp2, Mettl18, Abracl, Slc6a4, Crlf3, Pls3,
Agpat2, Ccr1, Poteml2, Mrpl9, Exo5, Ints14, C20h6orf89, Tmem79, Deptor, Adam11, Cideb, Chek1, Tmem107, Ddx20, Itgam, GM6851, Hpcal1, Asb13, Armcx2, C5h8orf34, Arsa, Rapgef5, Smim15, Atp6ap1l, Psma5,
Cobl, Kdelr3, Rmi1, Kifap3, Aff4, Rbm34, Pabpc4, Eif4ebp1, Acot13, Acad11, Arpc3, Id1, Kif16b, Tmem47, Ip6k2, Strn3, Hsd17b2, Pik3c3, Sccpdh, Bola1, Kctd15, Nsmce1, Rasip1, Kcnab2, Pold2,
Ifi30, Tns3, Dusp2, CD244A, Pak1ip1, Abhd1, Gadl1, Pdp2, Aebp2, Ythdc1, Glyr1, Golt1a, Trabd, Dusp6, Ipo4, Sord, Xdh, Zmynd19, Gmpr2, Idi1, Ndufaf7, Vps13d, Slc7a7, U2af1l4, Fabp12, Fcnb,
Prrc1, Fcmr, Spsb3, Cfap36, Ift140, Nip7, Aqp9, Cyb5r3, Stap2, Antxr2, Zfp213, Slc1a5, Aldh3a2, Plekhf2, Id2, Ctps2, Ca3, Tysnd1, Trpv2, Hdac11, Stx8, Ifitm1, Ctf1, Stk16, Mospd2,
Oxsm, Ankh, G3bp1, Orc1, Esr1, Vcf2, Gast, Rsrc2, Dlgap4, Mpnd, Fxn, Enpp1, Eif1-ps3, Aldob, Hibch, Slc45a3, Ist1, Grb10, Slc9a1, SUPT6, Nt5c3b, Abhd11, Prpf3, Arrb2, Aldh16a1,
Dstl1, Snx16, Setd7, Ncln, Mcm3, Cutal, Atp11b, Ppp2r5a, Luzp1, Styxl1, Abcb9, Dcaf4, Mocs2, Carhsp1, Cdc42ep5, Ccl21, Pawr, Rnls, Zap70, Hao2, N4bp1, Cdk10, Mylip, Spag7, Fto,
Bcl2l1, Cdc42ep2, Cldn12, LOC100912449, Ak4, Ube2e3, Hint2, Rxra, Clec4a2, Map3k11, Reps2, Cdc25b, Glyat, Elovl5, Idnk, Mical3, Inhbc, Ripor2, Papss1, C13h1orf21, Rnd3, Zfpl1, Sult1a1, Slc1a4, Abhd5,
Lactb, Slc17a1, Anapc10, Ppp4r2, Kidins220, Nudcd1, Adam10, Rab3il1, Ciao2b, Lman2, Trib2, Cers5, Rars2, Cisd2, Wdr91, Ercc8, Hdhd2, Etfrf1, Wars2, Tmem183a, Xrcc5, Chd1, Lypd1, Pcna, Sf1,
Tagap, Zfas1, Babam1, Gcn1, C1qbp, Igsf6, Sfmbt2, Lrp11, Ncald, Sh2d1a, Adam6, Gmfg, Cdc20, Pde8a, Chchd2, Ythdf1, Zpr1, Psap, Pigu, Fam3c, Mon2, Eif3f, Commd3, Serpinh1, Dnajb12,
Gramd1b, Ulk2, Mcub, Iqgap1, Cpt2, Gnb4, Myadm, Ndufs3, Casp8ap2, Kif13a, Fdx2, Rpl22, Hagh, Sugt1, Acsm3, C5l1, Card14, Scarb2, Idh1, Isoc2a, Lmo7, Agps, Bche, Atp13a2, Zdhhc13,
Wdr12, Man2a1, Smn1, Lurap1l, Sec23b, Ccdc85c, Rab7a, Mylk, Cipc, Txndc11, Lamp1, Map3k20, Nxf1, Abl2, Arl8a, Plaur, Cavin3, Colec12, Pcnx1, Pmp22, Fermt2, Nr5a2, Sebox, Fgfbp3, Ndufaf1,
Arhgap1, Ydjc, Mrpl21, Ccni, Dipk1a, Phlda1, Tbce, N4bp2l2, Zfp950l1, Gnpda1, Urad, Iftap, Clip2, Mvb12a, Phf14, LOC100912151, Mcm7, Mta1, Ccdc149, Mlf2, Il33, Cct2, Pbx3, Mavs, Dnmt1,
Nr3c2, Dip2c, St3gal6, Fn3k, Mcf2l, Cttn, Mrpl14, Psen2, Slc22a7, Dok1, Saysd1, Anp32e, Igsf10, Banp, Lcp1, Pnkd, Hck, Mnd1, Nle1, Zmat5, Coxfa4l3, Iws1, Alkbh3, Exosc2, Parva,
Nfkbia, Arfip1, Znrf2, Lin7c, Nampt, Sell, Gdf10, LOC290071, Ercc5, Lyar, Lrtm2, Ccl7, Adgrl2, Slc30a10, Atp2c1, Ralgds, LILRA3, LOC102546572, Atg16l1, Nphp1, Maco1, Dnlz, Gnb1, Atl2, Asmtl,
Wipf1, Sqle, Mxra8, Ak2, Paxbp1, Hacd3, Gpnmb, Lpin1, Marcks, Eif3a, Fnip2, Pdcd2l, Mmgt2, Cd53, Med21, Eif2b2, Hacd2, Abcg5, Acsl4, Tet3, Polb, Thbd, Fev, RT1-M3-1, Ctbs,
Pik3r2, Mto1, Npdc1, Hmox2, Emp3, RT1-S3, Ramac, Slc17a5, Epm2aip1, Cutc, Immp2l, Oxsr1, Ywhah, Me1, Eloc, Ebi3, Kntc1, Lims1, Tle1, Zfp27, SUPT16, S100a8, Arfrp1, Cnksr3, Olfml1,
Sdc3, Rpl28, Snapc1, Evi2b, Mia3, Gdf11, Bbs9, Mex3d, Acy3, Numb, Bckdhb, Acbd4, Nt5dc1, 2610008E11Rikl, Ranbp17, Sgms2, Camk2d, A3galt2, Tmem88, Fosl2, Tmod3, Abi3bp, Slc16a12, Clta, Nkap,
Slamf9, Inpp1, Pla2g4a, Ddx17, Plscr1, Nup43, Amot, Mst1, Pgm1, Stk38l, Ctsb-ps, Nr2f1, Slc10a1, Myct1, Mkks, Hnrnpa1, Rabl3, Exoc8, Ppp1r37, Pkia, Dpysl2, Srfbp1, Srf, Mmadhc, Vcl,
Pcdh17, Scly, Yeats4, Ccdc28a, Scfd1, Mcts2, Slc35a4, Pradc1, Nit1, Tex10, Armc9, Pfn1, Cyp2t1, Meox2, Kifc2, Lclat1, Nfu1, Dnajc12, Fez2, Dusp14, Ctsc, Mindy1, Hsd17b13, Sirpa, Gpr180,
Lpxn, Cdc123, Prtg, Eaf2, Jak2, Ppp1r2, Gemin4, Slc35e4, Coq7, Pcgf2, Cyba, Cxhxorf38, Gria3, Oga, Ifit1, Trim47, Esco2, Anxa1, Rgmb, Rnd1, Cgnl1, Gls2, Gls, RT1-Da, Kctd2, Polh,
Obi1, Col5a1, Pigx, Nxpe2, Col1a2, Klhl18, Mgmt, Il7r, Tnfaip2, Cdkn3, Ier5, Cgrrf1, Adcy3, Cept1, Ptpn7, Edc4, Mvk, LOC100911719, Rab40b, Atg5, Necap2, Rab10, Tbkbp1, LOC100909803, Endod1,
Nufip1, Bri3bp, Gmppb, Prex1, Ddx6, Tars3, Cd14, Ndufa5, Hnrnpf, Smim14, Slc39a3, Ppara, Zfr, Csad, Col4a2, Kctd14, Usp34, Sh2d3c, Eef1g, Rab14, Ufsp2, Lats2, Brwd3, Odr4, Sgf29,
Eif4e3, Asb8, Ammecr1l, Neil1, Cabp1, Pigo, Eif2b1, Sectm1b, Dhcr7, Cd33, Letm2, Cnpl, Nop53, Sumo3, LOC134484068, Rbfa, Grk5, Dnajc5, Socs7, Ddah1, Fyn, Npw, Lrch3, Tm9sf3, Taok3,
Birc2, Atp11c, Eid1, Slc25a20, Tgif1, Ahcy, Rbm27, Jmjd6, Mphosph10, Atp8b1, P2ry14, Eva1a, Nup107, Prickle2, Dennd5a, Zyg11b, Large1, Spsb1, Pik3cd, S1pr2, Igf2bp3, Akap1, Carm1, Nap1l5, Cttnbp2nl,
Hnf4a, Fam241b, Cdk2ap2, Abi1, Tbcel, Vash1, Cetn2, Pkp4, Polr3g, Rai14, Stard5, Cd3g, Polr2a, Tbl1xr1, Mib2, Aida, Cadm1, Taf4b, Nefl, Lgals1, Ptgr3, Golm1, B2m, Crat, Ube2o,
Wif1, Snx21, Cpa3, Agtr1a, RPS3A1, Trappc12, Dynll2, Ppp1r3d, Ubac2, Dlg3, Fkbp10, Esam, Ifitm2, Nf2, Arhgap12, Plekho1, Clpb, Slfn3, Elk4, Ifi35, Ptn, St8sia3, Slc13a4, Prpf6, Far1,
Rhoc, Mllt6, Cab39, Ccl9, Nipa2, Nfia, Psmd9, Kat6b, Srsf6, Dtd2, LOC102546992, Xcl1, Polr1e, Mrpl1, Gjb1, Sdsl, Mrps27, Zbtb7b, Rgs10, MINUTE, Kiaa1671, Avpi1, Rmnd1, Riok3, Sds,
Rhobtb1, Enoph1, Jund, Lgals9, Ddx39a, Fam78a, Dgkg, Ccdc127, Parp8, Cxxc5, Ier5l, Pclaf, Greb1l, Trak2, Plcd1, Cxcl16, Cyp7b1, Zfpm2, Eif2d, Hspa4l, Mmp23, Ccl19, Smc5, Dusp7, Rplp2,
Calhm6, Dscc1, Hgh1, Ccnd3, Zcchc24, Tarbp2, Ncf1, Abca5, Sun1, Pabpc1, Cul2, Dennd4b, Cilk1, Rad17, LOC120102855, Tamm41, Gcdh, Zmat1, Cgn, Smarcd3, Mlh3, Slc15a4, Dnase2, Atad5, Nqo2,
Arih1, Sc5d, Cast, Mlycd, Faap20, Qprt, S1pr5, Hlx, Gas5, Slmap, Cystm1, Lysmd2, Slc29a1, Cmklr1, H2AW, Cyp2u1, Vcf1, Fig4, Slc16a13, Tagln2, Rxrg, Farp2, Atp5po, Dolk, Apex1,
Ganab, Rreb1, TMEM167, Psmb9, Matr3, Pex5, Acat2, Fbxl12, Gpr137b, Lap3, Fbxo5, Trappc9, Rgl2, Afap1l1, Lias, Glyatl2, Ldlr, Zfp608, Amacr, Emilin2, Mfsd1, Adamts7, Gabarapl1, Foxk2, Ciao1,
Irs3, Nr4a1, Lman2l, Spag9, Klf15, Tfpi, Sfrp1, Sbk1, Rnf144a, Mcpt1, Abcc1, Polr3d, Slc41a1, Rint1, Cdc37l1, Rhobtb3, Scaf11, Ube4b, Dpy19l3, Ccl3, Mx1, Fam171a1, Osbp, Nol3, Nfe2l2,
Cdc42, Timp1, Tp53rkb, Calhm2, Ptpro, Cyp4f5, Agtpbp1, Fbxo8, Gpr155, Wfdc21, Tgfb1i1, Masp2, Vwf, Pter, Ube2q2, Fosb, Trmt10c, Abi3, Stk4, Zfand1, LOC102547242, Kdm1b, Stx6, Prickle1, Phf5a,
Gfra3, Prmt5, Exosc5, Dnajc3, Tinf2, Crip1, Alg9, Slc39a6, Myorg, Sema6d, Cpt1a, Zbtb44, Ppp3r1, Frk, Ndufa8, Ssbp4, Trmt2a, Hectd4, Coq6, Foxh1, Cyp51, Lgmn, Nop16, Pafah1b2, Purb,
Fbxo7, Cdc45, Aars2, Brix1, Tek, Cxcl9, Rab5a, Plgrkt, DYNLT1A, Nop2, Rpl6, Alg14, Tnfrsf12a, Cdc42se1, Abca8a, Slc2a9, Slc33a1, Pyroxd2, Nudt12, Ei24, Scaper, Dck, Cav2, Chmp4c, Efhd2,
Mest, Ugp2, Cope, Esyt1, Alas1, Phldb1, Mmp24, Vcan, Hus1, Slc61a1, Arhgap25, Ubr2, Plxna2, Itga9, Vamp4, Lrig3, Mthfs, Ppic, Arl4c, Pald1, Ptp4a2, Bmpr1a, Crispld2, Morc4, Cd68,
Atp10d, Dym, Ceacam1, Smim1, Mphosph8, Prag1, Mab21l3, Klf5, Washc3, Rcsd1, Rtel1, Magix, Eomes, Psma6, Mtap, Golgb1, Mogs, Ramp1, Pafah1b1, Tmem86a, Stau2, Ccdc91, Alpl, Cct5, Bbs5,
Paqr9, Tlnrd1, Nadk2, Pex10, Uba5, Mrpl51, Ube2a, Prpf38b, Mrpl22, Gstz1, Rnps1, Sun2, A2ml1, Rflnb, Fgl2, Gcgr, Foxk1, Zdhhc7, Pkd2, Mon1a, Szt2, Map3k6, Sil1, Orai1, Smad4,
Pja2, Vma22, Adpgk, Txnrd3, Ccm2, Slc9a6, Ly6e, Zfyve9, Egr1, Ankrd10, Mcrs1, Pxmp4, Stard4, Capn2, Snapc4, Slc25a25, Phtf2, Magohb, Stard10, Csf2ra, Zbtb45, Zfp639, Sptssa, Fgf1, Acacb,
Ddx27, Alg13, Paqr8, Syde1, Lhpp, Selenow, Gtf2i, Syne2, Klhl25, Olr1, Fat1, Acss3, Cfap298, Runx3, Smarca5, N4bp2, Cmtm7, Lxn, Tead4, Iffo2, Kansl1, Suds3, Adprs, Ndufs7, TRIM30E-PS1,
Egln2, St3gal3, Pbrm1, Phf7, Gsto1, Zgpat, Enpp4, Med10, Paip1, Hgfac, Cnpy4, Fam171b, Bhmt2, Socs6, Dcaf11, Gkap1, Ifrd2, Cmc2, LOC100911806, Snrpd2, Coprs, Ttc39b, Ggcx, Fam234a, U2surp,
Man1a1, LOC102552343, Rcan2, Ttk, Aldh1l2, Aco1, Ccdc47, Mtf2, Cd74, Cyb5a, Ccrl2, Pi16, Mapk9, Bckdha, Bag5, Eif2ak2, Irak2, Crlf2, Cep70, Dusp19, St3gal4, Aup1, Polg2, Tle4, Tmem39a,
Nr1i2, Crebrf, Lin7a, Dpyd, Cisd3, Apln, Rrp9, Ap3m2, Slc22a30, Sh3bgrl3, Zfp703, Gmcl1, Slfn5, Nr2f6, Gpx8, Ndn, Neurl3, St6galnac2, Fasn, Atxn2, Atp2b2, Rhog, Rpp38, Sez6, LOC100912041,
Impdh2, Usp42, Tgm1, Zkscan1, Cpsf1, Pcdh18, Maoa, Klhl13, Bmf, Adm, Golm2, Pde4dip, Utp6, Tppp, Cbr4, Arl6, Fkbp11, Gstp1, Tbx3, RGD1311745, Flot1, Slc6a13, Brd4, Tmem218, Ap4b1,
Veph1, Lama5, Cbll1, Nopchap1, Mthfd2l, Strada, Chmp2a, Btg3, Itpr2, Bdp1, Tpbg, Gtf2h4, Galm, Pex14, Zcrb1, Col1a1, Foxn2, Psd3, Dars1, Ccdc68, Fnta, Bag3, Enc1, LILRB4A, Tsku,
Cald1, Lyve1, Mtx1, Rfc1, Zbtb20, Arhgef26, Insig1, Dclre1b, Zfp467, Llgl2, Appbp2, Vbp1, Por, Uba2, Zdhhc18, Tomm20, Med11, Glb1, Klhl24, Rap1gap2, Ptgs1, Adck2, Amotl1, Ppia, Lgals8, Slc25a36,
Nusap1, Nr3c1, Cdo1, Zfp710, Hsdl1, Papss2, Zcchc10, Pld1, Git2, Gstp3, Clcn5, Cemip2, Hbp1, Ppp2r3b, Sh3bp1, Btbd9, Tmem68, Tor4a, F2rl1, Emp1, Pklr, Fads3, Tstd3, Mtfr1, Tom1,
Cyrib, Chfr, Sf3a3, Arvcf, Clic1, Nectin2, Fyco1, Lzts3, Wdr74, Lrrc8c, Cfh, Coq8a, Apcs, Donson, Pus7l, Nav2, Smlr1, Mapre1, Dsc2, Emg1, Gch1, Snx27, Gmds, Rab18, Slc35a3,
Zfp697, Tlr8, Ppp6r2, Cep44, Skic8, Fhl2, Tm2d2, Rgs19, Pygm, Ctsz, Cpped1, Cd200r1, Suv39h2, Hsd17b12, Rpl19, Zzef1, Steap1, Shcbp1, Ddx51, Snap23, Dram2, Ppp1r18, Gramd2b, Apeh, Socs5,
Zfp704, Stxbp1, Fxyd1, Cyp2d4, Sar1b, Ca2, Kiaa0319l, Tc2n, Rab3ip, Amt, Parl, Selenom, Slc25a45, Oxct1, Tchp, Cdkl4, Cebpd, Yaf2, Spats2l, Eif1ad, Ubash3b, Ugt2b34l1, Wdr26, Dync2h1, Lrp1,
Efna5, Kbtbd2, Slc46a3, Snx12, Shmt1, Klra22, Dnajb9, Ostn, Abcd3, Uroc1, Cwc22, Map4k4, Fndc4, Tpm2, Gas7, Ppp2cb, Rbm14, Btbd6, Il2rb, Klf13, Rrp12, Snrnp70, Hpdl, Mak16, Tjp2,
Cpe, Ccdc137, Slc31a1, Pbxip1, Foxa1, Rnf213, Stk10, Kif20a, Mtfp1, Immp1l, L3hypdh, Ltn1, B4galt5, Rogdi, Cmya5, Rap1b, Dag1, Mdc1, Gpt2, Noa1, Tmem87a, Ptprk, Scn1b, Sephs2, Sart3,
Cpne2, Pelp1, Rcn3, Cd8a, Gins4, Ifitm3, LOC500013, Atad2, Tfpt, Cox17, Fxr1, Slc33a2, Klrd1, MFAP1B, Hmgcs2, Snapc3, Ldb2, Cdc34, Ube2s, Ttpa, Ddx18, Tmem184c, Emc9, Cask, Abhd6,
Atl3, Sac3d1, Abt1, ST7-OT3, Bnip3, Rgs2, Trmt61a, Pdlim7, PSME2B, Irag1, Aldh1l1, Slc25a4, Reps1, Pdcl3, Ifngr1, Utp25, Mtfmt, Apaf1, Agl, Nkg7, Hopx, Coro2a, Nol9, Yipf4, Zzz3,
Utp15, Fance, Etv5, Crnkl1, Adgrl1, Zfp830, Arpc2, Rps8, Blnk, Bin2, Pom121, Fam76b, Fam3a, Cnnm2, Pcp4l1, Mppe1, Myl12b, LOC100912469, Gldc, Snupn, Ccdc85b, Usp24, Cpsf2, Vps33a, Top1,
Slfn9, Pygl, Entpd5, Rmdn2, Ifit2, Spa17, Ext2, Cst7, Fblim1, IGHM, Gmfb, Rab32, Baiap2l1, Got1, Fcer1g, Mdm2, Prss32, Pde3b, Cd38, Med17, Ptrh2, Mars1, Atp13a5, Pde2a, Msmo1,
Mrm3, Mknk2, St7l, Mmaa, Ajuba, Dis3l, Cirsr, Dcn, Pfdn4, Tsc22d3, Krt20, Abi2, Tmlhe, Rasd1, Rab6a, Anp32b, Zmiz2, Vdac2, Vps26a, Lrp6, Shank2, Vps26c, Aass, Trak1, Fam149a,
Sult2a6, Cep41, Fcgr1a, Ino80b, Il11ra1, Mrpl11, Pfkfb1, Rpl27a, Btc, Imp3, Ecd, Rbl2, Ppfibp2, Fnbp4, Klf6, Chst14, Lsm10, Lmbrd1, Mttp, Lig1, Fbxl5, Tfec, Icam1, Mier3, Rad18,
Erlec1, C9orf72, Gfra1, Cdyl, S100a13, Rpa1, Zswim6, Scrn3, Fscn1, Ctdp1, Setd5, Arf6, Wdfy4, Mx2, LOC100911534, Tjp3, Abtb3, Bex2, LOC100909729, Isy1, Slx1b, Lamc1, C7h8orf82, Prkci, Stat4,
Ssna1, Oasl2, Ptpn22, Strn4, Rab3d, Rspo3, Luc7l3, Ddx59, Tmem119, Drosha, Shmt2, Clec7a, Dbnl, Bak1, Ptafr, C1qa, Matk, C12h12orf43, Atp1b3, Ifngr2, Sec22a, Ssx2ip, Pdia4, Stx2, Trib3,
Gnai3, Chuk, Rdx, Naprt, Nudt6, Pxk, Rab31, Rab4a, Pprc1, Cxcr4, Akirin1, Nbas, Fmr1, Ddb2, Thumpd3, Col5a2, Abcc8, Gucy1b1, Prodh2, C13h1orf115, Npl, Mettl23, Tmem229b, Tbc1d2b, Pex5l,
Ywhaq-ps1, Gnpda2, Pdcd4, Cnn2, Smim19, Smg7, Ube2j2, Itgb3, Otud4, Prkaa2, Smad2, Ano6, Ms4a6a, Ech1, LOC100911038, Tm2d1, Tm7sf2, Slc25a37, Ube2k, Ldlrap1, Ccnb2, Akr1e2, Fzd4, Zeb2, Kalrn,
Nol12, Zfp330, Heatr4, Eif4b, Pgs1, Prr13, Xpo1, Acadvl, Epcam, Borcs7, Ehhadh, Sh3gl1, Stat5b, Mtmr7, Mrrf, Als2cl, Tmem178a, Lst1, Atp9a, Eeig2, Atp8b4, Psmg1, Gpsm3, Muc1, Eef1d,
Tbc1d8b, Ddi2, Rc3h1, Alox5ap, Ifi44l, Hmbs, Hamp, Adamts1, Cpsf7, Rt1-ec2, Trib1, Plppr3, Esf1, Serpina5, Dpp8, Commd8, Drg2, GM10125, Erlin1, Paqr7, Rela, Ddx52, Nadk, Hyal2, Sart1,
LOC100912002, Lancl1, Vars2, Frmd8, Golt1b, Lyrm9, Atg13, LOC102553824, B4galnt1, Ldha, Cdk1, AK3L2-PS, Trim16, Csf3r, Gtpbp10, Actn2, Brf2, Rasa4, Mad2l1bp, Fktn, Sash1, Ppcdc, C1qc, Prodh1, Chmp5, Apob,
Klf10, Zfp532, Bicd2, Kcnj8, Pithd1, Skic3, Trafd1, Lbhd2, LOC100366216, Nr1d1, Etfb, Ero1b, Gpr15lg, Pik3c2g, Tom1l2, Hsd17b4, Copg1, Retreg3, Ppp1r12a, Spcs2, Gpx2, Naa25, Rnf145, Metap1d, Tmx3,
Srek1, Osbpl9, Tec, Lingo1, Ccnyl1, Cish, Cd200r1l, Chdh, Psmd11, Naga, Cfap184, Stambpl1, Slco1a1, Macf1, Gps2, Tmem53, Shf, Creb5, Ptprcap, Abcg8, LOC102554630, Atp6v1d, Hectd1, Haus6, Skap2,
Ggct, Pcmtd2, Efna1, PRSS43, MTERF1A, Katnbl1, Ercc6l2, S100a10, RGD1564480, Tnfaip8l1, Tmem231, Rnf39, Rph3al, Sh3kbp1, Dao, Aoc1, Hes6, Acmsd, Skic2, Fkbp4, Nudt4, Tnfaip8, Pigq, Mideas, Arhgap22, Nop58,
Dhx40, Pdf, Slc4a2, Dusp5, Ubqln1, Tmem33, Osbpl1a, Pink1, Ngdn, Casp1, Btg2, Nr1h4, Prpf4, Fbxo46, Manea, Pinx1, Pgpep1, Unc119b, Pdlim2, Slc20a2, Kif5b, Csnk1a1, Grk6, Myo1d, D2hgdh,
GM20498, Slc10a2, Mgp, Ints7, Glipr1, Cops3, Hyls1, Riok1, Cdip1, Npas2, Lpgat1, Il18bp, Dtl, Sec61b, Crybg2, Fen1, Fuca2, Polr2d, Eif3c, Ckb, Tcf7l2, Mgam, Gsdmd, Zfhx3, Slc16a3,
MFSD14A, LOC120093628, Copg2, Arhgap26, Clec11a, Tcf7l1, Ebpl, Depdc7, Reep3, Pla1a, Slc35e3, Dars2, Slc37a1, Timp3, Smc1a, Serpina7, Slc25a16, Tspan8, Avpr1a, Arfgap2, Lsm14a, Mllt11, Lcn2, P3h3, Ier3,
Dock9, Insig2, Klf12, Fancl, Taf12, Ccne1, Atp6v1c1, Kif3a, Tbcd, Olfml2b, Tmem64, Rbm15b, Nat10, Chmp1b, Orc2, Rnf144b, Mcm5, C2cd2l, Itga7, Popdc2, Bcl6b, Ptpn11, Hexim1, Wasl, Ptgfr,
Anxa2, Tmem259, Clec10a, ZMIZ1OS1, Srsf4, Rnf111, Ccnc, Ppp1r8, Lat, Rbm43, Slc6a12, Mrps9, Nr1h3, Nxt1, Mgll, Lcp2, Adgrv1, Rsu1, Man1b1, Ankrd12, Gfpt2, Gstm4, Acss2, Tmem106c, Ndrg2,
Copb2, Adam19, Dennd10, Sox17, Cbfa2t3, C9h2orf69, Icmt, Rraga, Clec4a3, Yif1a, Gzmm, Dnajb5, Egfl7, Sf3b2, Snx24, Trrap, Junb, Rps23, Larp1b, Slc22a8, Ptpn18, Amy1, Zdhhc6, Abcb10, Jcad,
Pold4, Nthl1, Fermt3, Klrk1, Osbpl11, Aebp1, Ripk2, Aldh1a3, Ptk7, Mcee, LOC102547700, Nmt2, Slc7a6, Tbc1d4, LOC100912305, Rbms1, Akr1d1, Ube2e1, Trps1, Rps5, Blvra, Il18, Fgf23, Rnf141, Nr1i3,
Hmces, Rptor, Rps11, Nrarp, Prmt2, Ssbp3, Gart, Akr1c3l1, Eif2b4, Pecr, Crebzf, Dhrs13, Agfg2, Hivep2, Enpp3, Mmgt1, Klf16, Rimoc1, Klhl42, Btbd2, Chic2, Dgkh, Haao, Thrsp, Psmc5,
Acer2, Tmem260, Faf2, Mark2, Zc2hc1a, Cdc42ep1, Galt, Tcf20, Abhd14a, Mfsd12, Ccndbp1, Akap12, Cd40lg, Slc3a2, Dpy19l4, Sars1, Zfp865, Ly96, Pmepa1, Mad1l1, Map1b, Bbs2, Ppm1g, Reep5, Dbndd2,
Bfar, Laptm5, Ice1, Bcat1, Sema3c, Oplah, Rbm48, Dgat1, Nr2c2ap, Cygb, Mrpl48, Galnt11, Pak2, Bag1, C130050O18Rikl, Rnase1l2, Dipk2a, Ano9, Cebpz, Lsm8, Smndc1, Grhl3, Mindy3, Fbn1, Tnfaip3,
Btrc, Bmal1, Mal2, Acsf3, Gcc2, Rps6kb1, Ift27, Slain2, Smoc1, Rrp15, Lasp1, Lgalsl, Ltv1, Ano7, Zfp385b, Tgfb1, LOC102550824, Tbc1d1, Tm9sf1, Klc4, Chic1, Nisch, Slc22a1, Inip, Fxyd5
